Gene set: LJP006 HME1 24H-radicicol-0.37
Species: Homo sapiens
Database: Enrichr library LINCS L1000 Chem Pert
Set type: genes differentially expressed after treatment with a drug or compound
Resource: https://clue.io/

Up-regulated or higher (145):
- ABCB1 (ATP binding cassette subfamily B member 1)
- ABCC5 (ATP binding cassette subfamily C member 5)
- ABCG2 (ATP binding cassette subfamily G member 2 (JR blood group))
- ABHD4 (abhydrolase domain containing 4, N-acyl phospholipase B)
- ACKR3 (atypical chemokine receptor 3)
- ACTG2 (actin gamma 2, smooth muscle)
- ADAMTS5 (ADAM metallopeptidase with thrombospondin type 1 motif 5)
- AKR1B10 (aldo-keto reductase family 1 member B10)
- AKR1C1 (aldo-keto reductase family 1 member C1)
- AKR1C3 (aldo-keto reductase family 1 member C3)
- ALCAM (activated leukocyte cell adhesion molecule)
- ALDH1A1 (aldehyde dehydrogenase 1 family member A1)
- ANKRD36B (ankyrin repeat domain 36B)
- AOPEP (aminopeptidase O (putative))
- APPBP2 (amyloid beta precursor protein binding protein 2)
- ARID5B (AT-rich interaction domain 5B)
- ASCL1 (achaete-scute family bHLH transcription factor 1)
- ATP9A (ATPase phospholipid transporting 9A)
- BAZ2B (bromodomain adjacent to zinc finger domain 2B)
- BLNK (B cell linker)
- BRD8 (bromodomain containing 8)
- BST2 (bone marrow stromal cell antigen 2)
- CBLB (Cbl proto-oncogene B)
- CCNG1 (cyclin G1)
- CLCA4 (chloride channel accessory 4)
- CLU (clusterin)
- CNN1 (calponin 1)
- COL2A1 (collagen type II alpha 1 chain)
- COL3A1 (collagen type III alpha 1 chain)
- COL4A5 (collagen type IV alpha 5 chain)
- CREG1 (cellular repressor of E1A stimulated genes 1)
- CRYAB (crystallin alpha B)
- DEFB1 (defensin beta 1)
- DNAJB2 (DnaJ heat shock protein family (Hsp40) member B2)
- EAPP (E2F associated phosphoprotein)
- EEF1D (eukaryotic translation elongation factor 1 delta)
- EIF3F (eukaryotic translation initiation factor 3 subunit F)
- EIF3L (eukaryotic translation initiation factor 3 subunit L)
- EIF4B (eukaryotic translation initiation factor 4B)
- EPHX1 (epoxide hydrolase 1)
- FAM117A (family with sequence similarity 117 member A)
- FAM13B (family with sequence similarity 13 member B)
- FAXDC2 (fatty acid hydroxylase domain containing 2)
- FNBP1 (formin binding protein 1)
- FOXO4 (forkhead box O4)
- FTH1 (ferritin heavy chain 1)
- FXR1 (FMR1 autosomal homolog 1)
- GABARAPL1 (GABA type A receptor associated protein like 1)
- GCC2 (GRIP and coiled-coil domain containing 2)
- GLUL (glutamate-ammonia ligase)
- GMPR (guanosine monophosphate reductase)
- GPNMB (glycoprotein nmb)
- GRN (granulin precursor)
- GSTM3 (glutathione S-transferase mu 3)
- H2BC8 (H2B clustered histone 8)
- HIGD2A (HIG1 hypoxia inducible domain family member 2A)
- HMOX1 (heme oxygenase 1)
- HOXA5 (homeobox A5)
- HSPA1A (heat shock protein family A (Hsp70) member 1A)
- HSPA8 (heat shock protein family A (Hsp70) member 8)
- HSPB1 (heat shock protein family B (small) member 1)
- HSPB8 (heat shock protein family B (small) member 8)
- IGBP1 (immunoglobulin binding protein 1)
- IGFBP3 (insulin like growth factor binding protein 3)
- ITM2C (integral membrane protein 2C)
- KDM5B (lysine demethylase 5B)
- KIZ (kizuna centrosomal protein)
- KRT13 (keratin 13)
- KRT19 (keratin 19)
- KRT4 (keratin 4)
- KRT5 (keratin 5)
- LGALS3BP (galectin 3 binding protein)
- LITAF (lipopolysaccharide induced TNF factor)
- LOC220594
- LXN (latexin)
- MATN2 (matrilin 2)
- MBNL2 (muscleblind like splicing regulator 2)
- MINK1 (misshapen like kinase 1)
- MXI1 (MAX interactor 1, dimerization protein)
- MYL9 (myosin light chain 9)
- MYLK (myosin light chain kinase)
- N4BP2L1 (NEDD4 binding protein 2 like 1)
- NBR1 (NBR1 autophagy cargo receptor)
- NDRG1 (N-myc downstream regulated 1)
- NR2F2 (nuclear receptor subfamily 2 group F member 2)
- NR3C1 (nuclear receptor subfamily 3 group C member 1)
- NUPR1 (nuclear protein 1, transcriptional regulator)
- OS9 (OS9 endoplasmic reticulum lectin)
- OSR2 (odd-skipped related transciption factor 2)
- PAWR (pro-apoptotic WT1 regulator)
- PBX1 (PBX homeobox 1)
- PBXIP1 (PBX homeobox interacting protein 1)
- PCBD1 (pterin-4 alpha-carbinolamine dehydratase 1)
- PCP4 (Purkinje cell protein 4)
- PDCD4 (programmed cell death 4)
- PDLIM1 (PDZ and LIM domain 1)
- PERP (p53 apoptosis effector related to PMP22)
- PEX11A (peroxisomal biogenesis factor 11 alpha)
- PFDN5 (prefoldin subunit 5)
- PHF1 (PHD finger protein 1)
- PIK3R3 (phosphoinositide-3-kinase regulatory subunit 3)
- PKIG (cAMP-dependent protein kinase inhibitor gamma)
- PLCB4 (phospholipase C beta 4)
- PLEKHA5 (pleckstrin homology domain containing A5)
- PLXNB2 (plexin B2)
- PNRC1 (proline rich nuclear receptor coactivator 1)
- PSAP (prosaposin)
- PSG5 (pregnancy specific beta-1-glycoprotein 5)
- QPRT (quinolinate phosphoribosyltransferase)
- RARRES1 (retinoic acid receptor responder 1)
- RCN1 (reticulocalbin 1)
- RGS5 (regulator of G protein signaling 5)
- RNASET2 (ribonuclease T2)
- RPL14 (ribosomal protein L14)
- RPL31 (ribosomal protein L31)
- SCG5 (secretogranin V)
- SELENOP (selenoprotein P)
- SIDT2 (SID1 transmembrane family member 2)
- SNHG32 (small nucleolar RNA host gene 32)
- SQSTM1 (sequestosome 1)
- SST (somatostatin)
- ST13 (ST13 Hsp70 interacting protein)
- ST6GALNAC2 (ST6 N-acetylgalactosaminide alpha-2,6-sialyltransferase 2)
- STK38 (serine/threonine kinase 38)
- SULT1A1 (sulfotransferase family 1A member 1)
- TAGLN (transgelin)
- TALDO1 (transaldolase 1)
- TNFSF10 (TNF superfamily member 10)
- TPD52L1 (TPD52 like 1)
- TPM1 (tropomyosin 1)
- TPM2 (tropomyosin 2)
- TUFT1 (tuftelin 1)
- TXNRD1 (thioredoxin reductase 1)
- UBA7 (ubiquitin like modifier activating enzyme 7)
- UCP2 (uncoupling protein 2)
- VAT1 (vesicle amine transport 1)
- VPS28 (VPS28 subunit of ESCRT-I)
- WDTC1 (WD and tetratricopeptide repeats 1)
- XIST (X inactive specific transcript)
- YPEL5 (yippee like 5)
- ZKSCAN1 (zinc finger with KRAB and SCAN domains 1)
- ZMIZ1 (zinc finger MIZ-type containing 1)
- ZMYND8 (zinc finger MYND-type containing 8)
- ZNF91 (zinc finger protein 91)
- ZSCAN31 (zinc finger and SCAN domain containing 31)

Down-regulated or lower (132):
PLAU MCM4 PNP PARP2 COL10A1 CCND3 AREG MMP1 ETV1 SPATS2L RUVBL1 PFKFB3 DTL ARHGDIA TGFBR2 CD36 ATG3 TUBB2A CDC45 G0S2 HMGA2 MALL EIF4EBP1 SERPINE2 CDK14
LIG1 SYNCRIP PCNA VCAN EXOSC2 GINS2 DUSP6 IRAK1 MRPL15 DDX3Y AMDHD2 PTGS2 TNFRSF12A MMP9 GAL CILP STX1A MELK DKK1 ICMT F3 NXT1 TMEM176B SPRY4 UPP1
ABCE1 SOX9 CXCL1 IGF2BP3 DUSP4 NT5E GRPEL1 STK39 ASPH NAMPT PLAUR HNRNPAB TMEM158 SDF2L1 MTHFD1 PTPN12 RFTN1 CCND1 PLAT CDC6 EGR1 CDC25A PHLDA2 RRM2 POSTN
G3BP1 TNC AKAP12 STEAP1 GINS1 RPS4Y1 TM4SF1 IFRD2 SRPX ACSL1 SLC20A1 RANBP1 STC1 MCM2 PHLDA1 SMYD2 RPA3 MCM5 UBE2E3 CBFB ITGB5 EMP1 SIGMAR1 MCM3 ZWINT
TNFAIP6 MMD DKC1 HBEGF FEN1 SPRY2 DCTPP1 LIF INHBA MAP4K4 EREG IMP3 EGR3 EGR2 LYPLA1 IER3 PPP3CA PAICS PDE4B ELK3 FOSL1 FABP5 TFAP2B SRM FABP4
CXCL3 SNAI2 HOPX RFC2 LPL CHST2 PITPNC1
